# UGISS-186

Organism: Homo sapiens
Source: Enrichr library LINCS L1000 Chem Pert Consensus Sigs
Set type: genes differentially expressed after treatment with a drug or compound
Resource: https://maayanlab.cloud/sigcom-lincs/#/Download

Up-regulated or higher (242):
AAMDC, ABCA8, ABCG1, ABHD6, ACP6, ADA, ADM, ADO, AGAP1, AGR2, AKR1B1, AKR1C3, ALDOA, ALG8, ANXA4, APBB2, ARHGEF5, ASPN, ATP5MG, B3GALNT1, BANF1, BMP2, BRD2, C1S, CADM1,
CALM3, CALR, CASP10, CASP2, CAV1, CAVIN1, CCL4, CCNA2, CCNF, CD52, CD9, CDC20, CDC42, CDC42SE1, CDH3, CHI3L1, CKS1B, COL10A1, COL11A1, COL4A5, COPS7A, COX6B1, CPB1, CXCL10, CXCR4,
CYBRD1, DACT1, DCUN1D4, DENND2D, DHRS2, DKK3, DLC1, DLGAP5, DSE, EDN1, EFEMP1, EFNB2, EGFL6, ELN, EPB41L4B, ERCC1, EVI2A, EXT1, FABP4, FABP5, FAH, FBLN5, FBP1, FEZ1, FHL1,
FMO2, FOSL1, FOXN3, FRMD4B, FRZB, FST, FXYD3, FXYD5, GADD45B, GALNT12, GALNT6, GBP2, GFAP, GIMAP4, GIMAP6, GNAS, GOLGA8A, GPN1, GPNMB, GRIA2, GRK5, GRWD1, GSTK1, GSTM3, HACD1,
HACD3, HERC5, HLA-A, HNRNPL, HOMER3, HOXC10, HSD17B2, HSPA8, HSPB7, ICAM1, IFI44, IFI44L, IFI6, IFITM1, IFITM2, IFITM3, IFT46, IL13RA2, IL17RB, IL32, IRF1, IRS2, ITGB4, KANSL2, KCNS3,
KDELR1, KDM7A, KRT18, KRT19, KRT7, LBH, LEPROTL1, LGALS1, LGALS3, LIMA1, LOX, LPAR2, LPL, LY6E, MAP7, MDK, MFAP5, MGP, MGST3, MN1, MSL2, MSR1, MT1E, MTCL1, MXRA7,
MYRF, NDFIP1, NGRN, NKX2-2, NLK, NLRP2, NMU, NNAT, NQO1, NR1H3, NUTF2, OAS2, OPTN, PAFAH1B1, PAK1, PARP12, PDE4A, PDLIM3, PDZD2, PFDN5, PHACTR2, PHYH, PLAAT4, PLK1, PLLP,
PLTP, POLR2I, POSTN, PRDX2, PRIM1, PTER, PTGIS, PTP4A3, RAB8A, RARRES1, RBP4, RHOC, RHOD, RIN2, RPL39L, RTN2, SCG5, SDC4, SELENOW, SERPING1, SERPINH1, SGCB, SIM2, SLC1A3, SLC20A1,
SLC4A4, SMAGP, SMYD3, SOD2, SOX11, SPINK2, ST18, STC2, SUB1, TAGLN, TAX1BP3, TEX10, TEX30, TGFB1, TIMELESS, TIMM9, TMEM140, TMEM147, TP53, TPBG, TPM4, TRAPPC3, TRAPPC4, TRIP6, TSPAN13,
TSPAN6, UGCG, UQCRFS1, VASP, VPS37B, VPS72, VTCN1, WSB1, WSB2, XAF1, ZFP36L2, ZIC1, ZNF22, ZNF264, ZNF32, ZNF652, ZNF83

Down-regulated or lower (248):
ARG1 STX1A TP53BP1 KLK11 CDHR1 ALCAM ASCL1 NEFM AREG GEM HIRA ALDOC HNRNPA2B1 AHNAK2 HSD11B2 ATG3 CST1 SEC63 TRIOBP NCK2 ACOX2 SERPINB4 BPHL ENOPH1 KCNN4
L1CAM CDC25B SST CAPN6 PAEP ATF4 WFDC1 IRF8 PUM1 CAVIN2 ITGA6 KRT1 CAST PLAT LPP RUNX1T1 ELANE HCK PNRC1 IRAK1 BEX1 MSMO1 FMR1 COL14A1 DNAJC12
CST4 DNM1 PLPP3 PF4 CKB VEGFA FADS1 LTB NR4A1 DPP4 PRG2 TSC22D3 PDCD4 DUSP1 SERPINB1 TFPI QPCT BNIP2 PGLYRP1 NAV2 SLC7A11 DIAPH2 PLEK CLIC4 ZNF185
EIF1AY BBOX1 ST3GAL6 ATP6V1A GNAZ CELSR1 DEGS1 APOD OLFM4 EHD3 KRT15 FCN1 TGFBR2 SCNN1A CYFIP2 MPDZ CHSY1 DZIP1 ZBTB18 TNC BTG1 STAP1 ABAT TNKS2 P4HB
CCL19 SLITRK5 EPS8 HMOX1 MARCKS CTBP2 IGFBP2 KCNN2 SLC12A2 RETN STRA6 OGFRL1 SWAP70 CTSG TOX3 FADS2 DEFB1 RNASE2 UGDH API5 LEF1 GREB1 TUBB2A ELOVL4 SEMA3B
CEACAM5 CORO1A KLHL2 IGFBP5 FXYD6 SERPINB3 PDZD8 PYGB PRPH PSMD2 PRTN3 CRELD2 PCM1 LGR4 SLC7A1 PAPSS2 MKNK2 KCNQ1 DYNC1H1 FAM13A KLK7 PLPP1 DES NLRP3 MAFB
OLFM1 MME INSIG1 ETNPPL ADGRG2 EAF2 KDM5D KRT81 SCRIB ZMIZ1 COL6A3 TUBA1A SCGB1D2 SLC16A6 SERPINA5 PDZRN3 CYP39A1 GPM6B PNN NSDHL FOXF1 RNF43 SERPINB2 MATN2 GLA
TCF7 LRP4 GPER1 SEC31A PTCH1 ETS2 DPEP1 XPO7 ORC1 CLTC AOC1 CACNA2D3 RPS4Y1 FBXO21 CYP51A1 TLK2 FHOD3 HMGCS1 IL1B CNN1 PCP4 CDH1 HNRNPD MCAM CD27
TESC LMO3 PUF60 SOCS2 HSPA4 KCNMB1 RASAL1 SYBU COL3A1 BTG2 RAB32 TUBB2B GPX2 SFRP1 PHLDA2 RNF167 CA6 MPO IL6ST SRD5A1 CALML3 RASGRP2 GPD1L CTSH ACAT2
HMG20B PPP3CA CSGALNACT1 SLURP1 ID4 MTHFD2 OGN ISL1 HSD17B4 RDH11 SERPINB9 TM7SF2 RNASE3 EGR3 CCNG2 PTBP2 TBX3 COL15A1 NID1 KLK12 MMP12 E2F2 NR2F1
